CPC008 A375 6H-vu0418934-2-10.0
Homo sapiens, Enrichr library LINCS L1000 Chem Pert

Set type: genes differentially expressed after treatment with a drug or compound
Resource: https://clue.io/

Up-regulated or higher (126):
EDNRB, ADH5, PPIL2, AP2S1, VWA7, GHR, GTF2H3, CAMK2G, MPC2, FBXL6, AKT1, C5, BIRC2, DHRS7, APC2, ARHGAP33, MPIG6B, HBS1L, IFT122, HOMER2, EN1, BMP7, CARMIL1, NKAPD1, ASAP3,
STIMATE, ATP6V0E1, MAPKBP1, FBLN1, CEP83, APEH, ERG, EPOR, ITGB3, CTDSPL, APOE, UTP25, C11orf71, CD44, NOSIP, CASC3, PMPCA, CLDN15, ATP2B3, RARB, NRSN2, H4C4, GLP2R, ASIC2, AASS,
GRID2, GRN, ATXN7L1, UBE2C, DNAH9, UTP14A, PREPL, CHD8, RNH1, COL10A1, CDH3, GPR22, CCL25, IL6ST, ARHGAP35, FBXL12, RHOV, ELAC2, CDKN2D, HNF4G, CCDC144A, TRIM13, ASRGL1, PKP3, ARIH1,
HSD17B11, CCKBR, PMP22, CDC27, CSNK2A1, BCLAF1, ADCY2, PAGR1, CTDSP2, ST3GAL6, CTTN, PRCP, APBA1, CRLF2, PSMA7, APRT, DNAH3, KIF5C, ZC3H7B, HEMK1, LAP3, NRTN, AURKA, DCK, CYP51A1,
FAIM, AKR1B1, SIRT3, DYNLT1, PNLIPRP2, ZNF273, SMNDC1, CAPN10, COPZ2, PWP1, NR2F6, DGCR11, ARID1A, NQO2, CROCC, ACVR1, COIL, DLEC1, SLC27A3, CNOT8, CCDC59, SLC14A2, DDB2, HYMAI, PLS1,
BACE1

Down-regulated or lower (51):
AAK1 ADK AGPAT3 AGPAT4 AMDHD2 AMOT ANK1 AP1S2 BTF3 CALCRL CALM1 CASKIN2 CBFA2T2 CCL5 CES3 CMAS CNIH1 CTNNAL1 DAXX DUSP3 EBLN2 EHMT1 EI24 GFI1B HFE
HMBS HOXB8 HROB HSPH1 HUS1 KCND2 KDM5B KRT31 MELK NEMP1 NPRL2 NR2E3 NR3C1 NRIP3 ODR4 PCM1 PLA2G2E PVALB PVR RPN1 SLF2 TALDO1 TANC2 TASOR TMEM258
ZNF862
